Experiment: linc1558 experiment 141
Species: Mus musculus
Database: LncRNA2Target, expression changes after lncRNA knockdown or overexpression

Genes that go up (766):
Rfx1, Nme1, 9230114K14Rik, Slc5a11, Ccdc80, Rasa3, Cdr2, Cbr2, Mypop, Tspan12, Pes1, Dclk1, Serf2, Pgs1, Apex1, Gtf2i, Aadac, Ina, Acap3, Plat, Osmr, Dagla, Hus1, Trh, Rflnb,
Ube2a, Prdm15, Pknox1, Itpa, Pgrmc2, Ptpn9, Sema5a, Aplp2, Rftn1, Prss12, Exoc3l2, Timp3, Tax1bp3, Krtcap2, Snx19, Ints13, Ccnd1, Lman2, Gas2l1, Smad3, Zfp696, Ttc13, Aox1, Ric8b, Dnajc3,
Trmt10c, Hoxc9, Ifi207, Hspa1a, Tet3, Lamp1, Clcn7, 3110035C09Rik, Pepd, Zfp235, Rexo2, Unc119b, Cep170, Sir2l1, Ptpn13, Rbm5, Sart3, Mrps7, Plxnb1, Xiap, Atp6v0a2, Bace1, Ints6, Ctnnb1, Mettl3,
Ubfd1, Emx1, Tmem164, Calm1, Slc39a13, Morc2a, Hgs, Fam168b, Pde5a, Fbxo25, Snx33, Cdc6, Trim44, Snx24, Fhip1b, Rundc1, Dnal1, Dlg5, Twnk, Mprip, Scd2, Urb1, Epha4, Map10, Myct1,
Slc16a10, Kbtbd8, Nbn, Serpinh1, Fas, Cdx1, Rngtt, P4hb, Tbc1d8b, Dll1, Gpr153, Prkd3, Pbx3, Rtl6, Ttc33, Prps1l3, Chtf8, Creb1, Cnga2, Qser1, Hspa1b, Tdrd7, Sox17, Cacna1g, AI597479,
Cdc14b, Ube2f, Dll3, Klhl18, Mfsd11, Ncoa5, Ccn4, Phf2, Ttpal, Wnt2, Polq, Fam110d, Tsen2, Ado, Smarcc2, Polr1a, Spink1, Ifi203, Slc37a3, Entpd7, Nup50, Pik3cd, 2610002J23Rik, Ndufaf2, Creld2,
Proser1, Serinc3, Tufm, Alox15, Kdr, Cbl, Dcun1d2, Prkd1, Selenow, Tmed8, Emc6, Rnf11, Aqp1, Hoxa1, Nkx1-2, Ankrd50, Slc35b1, Prkar1a, Dnaja1, Fkbp14, Bin1, Zfp445, Aldh4a1, Atxn7l3b, Pdf,
Atp1b2, Txndc15, Tgoln1, Eef1d, Igf2bp1, Tnfrsf1a, Cycs, Mid2, Pbx1, Sh3pxd2b, Cdx2, Prdm6, A930004D18Rik, Mapkap1, Obi1, Ampd2, Cebpa, Btbd7, Zscan18, Cbx5, Cacfd1, Gins3, Phf8, Abhd17c, Srsf10,
Camsap3, Angel2, Fbxo33, Lhx1, Slfn2, Reep3, Fam217b, Igf2, Sox9, Chml, Msrb2, Fads3, Zfta, Zc3h11a, Peg3, Stxbp4, BC034090, Trib2, Reep5, Wdr4, Dnaja4, Fmn2, Nat8l, Trpc3, Pitpnc1,
L3mbtl3, Inafm2, Snrnp48, Plec, St8sia3, Rpp14, Has2, Ripk1, Mex3a, Rbm12b1, Nckap1l, Irx2, Uvrag, Evx1, Desi2, Rgma, Ylpm1, Cpq, Fgf10, Mtpn, Akt1s1, Nsd3, Amot, Tmem127, Arhgap35,
Ift22, Cyria, Tgfbr1, Mon2, Por, Agap1, Morc1, Dnajc11, Pank3, Bmi1, Zfp866, Mettl17, Epm2aip1, Slc39a3, Itgb5, Sdc3, Slc36a1, BC048507, Ube2d1, Hoxb2, Mtcl3, Kif26b, B3galnt2, Arhgef17, Rbm33,
Rpl23, Zfp189, Nkrf, Bmper, Hip1, Dab2ip, Rpn1, Trim32, Ncbp2as2, Atrn, 6230424C14Rik, Armcx2, Ctxn1, Mfsd1, Cdk2ap1, Ddr2, Msx1, Wnt6, Dnajb1, Sall3, Phf23, Xpnpep3, Reg2, Txnl4a, Trerf1,
Slc35a5, Il1rn, Tor4a, Id1, Ccar1, Pitx1, Arhgap23, Sp6, Plxna2, Znrf1, Serpine2, Trak2, Srek1, Pcp4l1, Mtx3, Ppm1l, Rbm19, Irx1, Gata6, Pxdn, Ttc3, Usp40, Specc1l, Wdfy3, Zpr1,
Arid5b, Dgkk, Dpy19l3, Zbtb34, Suds3, Nnt, Pak3, Etnk1, Nudt15, Serpina3n, Pierce1, Krabd3, Yeats2, Rbm4, Naf1, Smim10l1, Zfhx3, Zfand3, Zbtb40, Prelp, Marcks, Mettl16, Zbtb33, Ephx1, Pds5b,
Tpp1, Asb1, Pdia3, Zscan20, Ahsa1, Med20, Greb1, Ccl7, Nrp2, Tmem33, Emb, Fam120b, Itm2b, Brpf3, Stard3, Slc9d1, Adgra2, 1110002L01Rik, Msl3, Prkag2, Adamts7, Rtl8b, Zfp422, Lrig1, Spsb4,
Sar1a, Tmem43, Stx18, Cfhr4, Zmat3, Ift70a1, Zfp281, Cplane1, Ubxn2b, Hspd1, Camsap1, Rnf227, Hspa12b, Rbbp5, Arhgef40, Ifrd2, Lama4, Apln, Nr2f6, Pgm2l1, Nkx2-9, Rbm12b2, Stk11, Rnf169, Inka2,
Synj2bp, Pdrg1, Atp2a2, Cacul1, Cmtr1, Setbp1, Mto1, Ubiad1, Zfp12, Ltb4r1, Slc15a4, Ebna1bp2, Ccdc134, Atf5, Tnfrsf19, Ube2i, Igdcc3, Atoh8, Foxo1, Bgn, Dennd5b, Lpin2, Phldb1, Uspl1, Slc25a38,
Ybey, Cstf2t, LOC633417, Derl2, Ube4a, Cxcr4, Arhgap39, Itm2c, Zcchc2, Zhx3, Dcaf5, Edc3, Ap5z1, Snrk, Mkks, Tsc22d3, Ppp1r18, Lrif1, Ebf3, Mrps25, Cbx8, Brix1, Ccdc71l, Arglu1, Derl1,
Mdh1, Twist1, Dedd2, Yy1, Zeb2, Egr2, Pfn2, Eloa, Frzb, Mogs, Dubr, Arf3, Commd3, Tmtc3, Oxa1l, Sgpl1, Zfp329, Zcchc12, Odad3, Uggt1, Zfp623, 1600012H06Rik, Hspa5, Zfp239, Lig4,
Ice1, Ctsd, Inhbb, Sall2, Ccdc137, Limd1, Ccnt2, Socs5, Gbf1, Slc39a9, Mex3b, Slco3a1, Msl1, Strip2, Fastkd5, Ddx51, Chordc1, Ngf, Rsu1, Chrm1, Sp8, Ccnl2, Pank1, Cfhr2, Pdgfrb,
Utp20, Mllt3, Hspe1, Cdkn2b, Pamr1, Ssh2, Zfp438, Cbx2, Tex9, Dgcr2, Susd6, Wnt5a, Zc3h4, Tbcel, Pls3, Zfp46, Vgll4, 4930524J08Rik, Ppt1, Nr3c1, Cnnm2, Mapre2, Tram1l1, Defa-rs2, Nxf1,
Bfar, Gon7, Smap2, Ctif, Mafb, Hycc1, Rtl8c, Syvn1, Cfh, Mesp1, Slc7a7, Sox11, Vps53, Gm6900, 2210011G09Rik, Parp11, Aplnr, Meis2, Jmjd6, Smurf2, Ntn3, Gpr176, St3gal1, Adgra3, Btbd17,
Anxa5, Map1b, Mthfsd, Pon2, Dnajb2, Hspa8, Ndc1, Zfp407, Lig3, Gm8579, Top1, Loxl3, Zik1, Adcy2, Dnajb11, Tbx1, Clec16a, Srgap3, Etv3, Hoxb3, Mlec, Exo1, Zfp125, Zfp862-ps, Fras1,
Gse1, Lman2l, Tial1, Lrrn3, Xpo1, Klhdc4, Hipk2, Cacybp, Tbx6, 1700088E04Rik, Zap70, Slc30a4, Nr1h3, Dnajb9, Nrarp, Trmt1l, Irx3, Stau1, Cys1, Slc25a51, Hey1, Maged1, Zfp62, Cmc2, Flna,
Ammecr1l, Cep41, Tspan5, Ecrg4, Smarca1, Tspan18, Zfp36l1, Ccn5, Stk16, Polr3e, Tafa4, Mapda, Ntaq1, Chd7, Atxn1l, Hs6st2, Hsph1, Snhg26, Lrrk1, Mmgt1, Hsp90b1, Rgl1, Zdhhc7, Jam3, Wdr81,
Snai1, Ift70b, Ext1, Farp2, Pik3ca, Tacc3, Sult2a8, Capn2, Ddx17, Ano1, Zfp598, Edem3, Foxp4, Rb1cc1, Rbmxl1, Ptprd, Ywhab, Traf3, Mfap3, Kbtbd4, Sap18, Lpar4, Pcgf3, Bbs12, Il33,
Peg12, Spef1, Ikbkg, Rap1gap2, Hoxc6, Ccp110, Mfsd2a, Dbndd1, Ncbp2, Cbx6, Gm14430, Slc5a3, Ece2, Znfx1, Gt(ROSA)26Sor, Serpina3g, Dynll1, Parp8, Asb4, Slx4, Pafah1b2, Cep162, Apol6, Zfp961, Zfp1006,
Luzp1, Runx2, Fgf13, Usf3, Cdk5r1, Ovca2, Sesn3, Csk, Lrrfip2, Niban2, Ldah, Zfp871, Thap11, Mrpl34, Bcl11a, Camk1d, Capn6, Slc35a1, Sult4a1, Gtf2ird2, Ercc6l, Mrpl39, Arid5a, Zfp959, Irs1,
Rpgrip1l, Ubap2, Slc4a2, Pcdh8, Cbx4, Crebbp, Gsn, Mon1b, Brat1, Esam, Opa3, Filip1l, Itpr2, Pprc1, Tprg1l, Txnl4b, Tdrd3, Stbd1, Echdc1, Prss22, Slamf6, Gigyf2, Smad4, Ubn2, H13,
Kif3b, Cyp2c40, Abhd13, Dusp7, Edil3, Fos, Smarca2, Taf12, Neto2, Cct4, Banp, 5730507C01Rik, Ndnf, Phlda3, Ier5l, Trio, Fbxw8, Ttc17, Nutf2, Mmp2, Gpm6b, Tmem109, Atp11a, Alg14, Zcchc24,
Rubcn, Plxna3, Kidins220, Zfp612, Btaf1, Nectin1, Prepl, Zfp532, Jarid2, Zfp638, 2310015A10Rik, Prtg, Sel1l, Zfp84, Msx2, Or5b98

Genes that go down (996):
Avpi1, Jam2, Atp1b1, Ctdspl2, Fnbp4, Pcsk2, Osgepl1, Fam25a, Cntrob, Sephs2, Syne4, Usp34, Akap7, Aldh3b1, Phyh, Nelfe, Gins1, Cldn3, Gpbp1l1, Mrpl28, Cd2ap, Pycard, Ly6g6d, Map4k1, Ppm1n,
Oas1c, Fam161a, Isca2, Spint1, Zfp414, Fbxw4, Wscd2, Gstz1, Cdyl2, Gnl2, Pacsin3, Abhd10, Cxcl16, Tsfm, Tpx2, Lrrc8c, Rbpj, Capns1, Gmfg, Rec8, Catsperz, Armcx5, Cd320, Fdx2, Snx10,
Cebpzos, Stap2, Klhdc9, Tram2, Mutyh, Zmynd15, Npl, Gmnn, Tnnc2, Osbpl10, Pex3, Mapk8ip1, Sugp1, Mpg, Alg11, Flad1, H2-Q10, Wdsub1, 5730455P16Rik, Odf2, Rgs14, Poc1a, Zfand1, Mal2, Aldh16a1,
Adck5, Fuom, Gstm4, Ca13, Fancd2, Mrpl2, 4833420G17Rik, Chkb, Smtnl2, Pex39, Snx30, Cab39l, Accs, Wdr31, Tuba3a, Prc1, Acat1, Whamm, Atraid, Herc3, Coro1a, Gpatch11, Mcm9, Atp1a3, Tmco6,
Trpm4, Htatip2, Kdm3b, Hsd17b10, Actl6a, Lgals8, Myo6, Rab3d, H2ax, Usp46, Cd1d1, Phactr2, Ubxn6, Xpa, Zfp710, Prune2, Plxdc1, Rbp4, Plekhg4, Tor2a, Zdhhc12, Stoml1, Tnfrsf10b, Slc39a11, Rpl12,
Pttg1, Atf1, Lsm11, Rhpn2, Rwdd3, Ppp1r1a, Adam23, Gmppb, Mtres1, Otud7a, Stx8, Platr26, Acaa1b, Particl, Scarb1, 4930526I15Rik, Fbxo32, Ell3, Igsf21, Urod, Phkg2, Dcaf15, Pfkm, Slc75a1, Cep72,
Slc2a8, Aldoc, Gnb1l, H2-Q1, Mt1, Rpusd1, Slc1a5, Mcm7, Unc45b, Uri1, Zfp949, Pcgf5, Tspan15, Sat2, Selenbp1, Rnaseh2a, Cks2, Ahsg, Slc52a2, Rnf128, Acsl1, Pycr2, Gosr1, Rab19, Ppp2r3c,
Serp2, Galnt14, Stmn2, Ddx43, Fahd2a, Rln1, Ppm1j, Spag7, Zfp185, Reep4, Lefty1, Ccdc167, Frmd5, Ubr7, Ndufv3, Polr2c, Tdrd12, Mcf2l, Aldh5a1, Rlbp1, Slc31a1, Lrrc8b, Psmb9, Lpin3, Snx2,
Cox7b, Atl2, Tmem145, Asl, Idnk, Unc13a, Trim63, Selenoh, 1110038F14Rik, Asrgl1, Rmc1, Cenph, Ssbp1, Fmc1, Paqr4, Ift52, Cep83, Padi3, Eef2kmt, Pde1b, Mat2b, Tmem256, Aldh1l1, Stag3, Ppp6r2,
Ip6k1, Cox11, Etfrf1, Gnmt, Tomm20, Gas2l3, Lurap1, Arrdc2, Orc6, Kif5a, Cln6, Prdx4, Tpd52l1, Rhbg, Khk, Zbtb7b, Zfp607a, Mxi1, Fbxw17, Kyat1, Triqk, Itgb7, Amhr2, Hmmr, Senp3,
Bok, Slc2a4, Phf19, Tsr3, Slc25a11, Trdmt1, Camk2b, Pcbd2, Vmac, Pld6, Lgr4, Mettl22, Ndufs8, Tmem181a, B3galt4, Ska3, Spc25, Appl1, Gfus, Fzd9, Usp14, Haus1, Comtd1, Abt1, Tmem191,
Micu2, Rpp21, Etfa, Cracr2b, Slc68a1, Sh2d3c, Pafah1b3, Nudt22, Nsmce2, Mrps16, Maf1, Arrdc4, Ogdhl, Jup, Optn, Neurl2, Crtac1, Pex7, Vps28, Crybg2, Lefty2, Fetub, Zfpl1, Tubgcp2, Spryd7,
Ydjc, Atf7ip2, Gch1, Tppp3, Rsrc1, Stat6, Herc4, Ebag9, Ppp2r3d, Lactb2, Nt5c3, Mrpl11, Nphp1, Gm2897, Nuf2, Pkp3, Acbd4, Dpm1, Mettl25b, Mapk13, Cxcl10, Dnajc17, Hexb, Atp5if1, Kazn,
Gipc1, Hebp2, Nusap1, Steap1, Efcab11, Mrpl15, Nmnat2, Cdc50b, Mpv17l, Zfp593, Mettl27, Chaf1b, Vamp8, Lrrc40, Pkp2, Plin5, Stra8, Mri1, Klf3, Tnnt1, Gpat2, Ndufa7, Lbr, Ddrgk1, Gnl3,
Il12rb1, Ppp1r14a, Tk1, Cd151, Neu1, 1700037C18Rik, Faap20, Atl3, Kazald1, Prss8, Bcar3, Gtf2a2, Sos1, Gemin2, Tmem205, Trim24, Sigirr, Alkbh3, Klc3, Lima1, Spats2, Tnfsfm13, Sycp3, Insl6, Uqcc5,
Nadsyn1, Chrac1, Ofd1, Shmt2, Mrpl57, Dynlt2b, Amn, Pigp, Rabepk, Pmpca, Unc93b1, Zfp523, Rabac1, Psenen, Cnep1r1, Padi4, Got1l1, Zswim7, Tmem161b, Acy3, Stk26, Dusp22, Cc2d1b, Ears2, Ndufv2,
Malt1, Syce1, Nphs1, Lmbr1l, Rmdn1, Mme, Zfp787, Plin3, Syngr1, Plcd3, Kat5, Klhl15, Ccdc107, Macrod1, Nipal3, Plscr1, Ttc5, Vrk2, Ntmt1, Hmgcs1, Ppfibp2, Sort1, Cdyl, As3mt, Haus2,
H2-Ab1, Ramp3, Snrnp25, Psip1, Hdac6, Blm, Rpl36, Ssx2ip, Vti1a, Drap1, Fcho1, Vrk1, Igsf3, Epn2, Reep2, Tcf19, Fdx1, Tamalin, Miip, Mrpl33, Mmab, Zfp13, Flywch2, Kif22, Cdc27,
Rhbdd3, Hsd3b7, Cfap418, Slc34a3, Bri3bp, Cd59a, Dipk1b, Coq8a, Tkfc, Uqcc2, Eif2s3y, Gja4, Pecr, Slc22a7, Cdca3, Cds1, Dazap1, Zmym3, Nol7, Tmem107, Bola1, Tprn, Arrb2, Maoa, Smim14,
Cryl1, Sec22a, Ramp2, Hmgb2, Trim54, Xrcc4, Nthl1, Oip5, Tmsb15l, Ssr4, Dpysl5, Eml2, Rmnd5b, Commd10, Mgarp, Cfap20dc, Borcs7, Bcar1, Inpp5k, Dscc1, Nudt8, Mipol1, Hal, Ermard, Trpt1,
Tmem81, Nop53, Sap30, Krtcap3, Hilpda, Hint2, Dusp26, Nmral1, Ensa, Hacl2, Rab24, Mrnip, 2810408A11Rik, Pdpn, Polr2e, Mettl5, Pnpla2, Spg7, Orai3, Kank3, Hddc2, Manbal, Epb41l2, Ppm1m, Dph7,
Fzr1, Nmi, Rpusd3, Srsf5, Egfl7, Mad2l2, Sertad3, Paox, Dhrs3, Mrpl55, Eif2a, Ccnb2, Cdkn3, Tm7sf2, Srebf2, Gtpbp6, Rab4b, Bbs4, Marc2, Shfl, Alg5, Bckdk, Fkbp1b, Ube2s, Mapt,
Qprt, Rimklb, Gpt, Srxn1, Ccnb1, Mia, Psma6, Arfrp1, Eogt, Cdc20, Zwilch, Chmp2a, Ift56, M6pr, Dynlt1b, Dnph1, Acot1, Pla2g12a, Cenpv, Camk2n2, Amdhd2, Nqo1, Tdrkh, Mcu, Setd6,
Mrps10, 2610318N02Rik, Cox7a1, Dock6, Pgls, Rfxank, Xtbd1, Coa8, Fance, Tiprl, Gm6436, Hyi, Mxd3, Tmem160, Fuz, Twf1, Clasrp, Prxl2a, Prune1, Cep70, Tmed1, Tubb4b, Strada, Mvd, Plgrkt,
Lrrc3, Arhgap9, Dgcr6, Ccdc106, Capza2, Rnf31, P2rx4, Snta1, Mpnd, Fbxl12, Idh3g, Ift46, Tmem192, Twf2, Cpa2, Lrrc42, Cfap126, Cidea, Radil, Agpat2, Vps51, Card19, Large2, Slc13a4, Sin3a,
Prx, Smim22, Snapin, Slain1, Ankrd39, Acap1, Fibp, Cenpq, Gm128, Aifm2, Bcap29, Blnk, Dbf4, Ccna2, Cracdl, Myl12a, Asns, Galk1, Cog2, Ackr3, Tbc1d15, Pask, Cdc25b, Nipsnap2, Fam107b,
B9d2, Cwc27, Tsks, G6pc3, Slc39a4, Arhgap45, H2-Q8, Gpn3, Phf11d, Cyrib, Vma22, Ribc1, Galt, Tpst1, Lias, Ap3b2, Dok2, Sergef, Mrpl41, Uchl3, Ttc39c, Pimreg, Rfk, Cblc, Alpk3,
Serhl, Tnfaip8l1, Mcrip2, Epcam, Insig1, Prxl2b, Parp16, Slc12a8, Rraga, Stom, Pls1, Hgsnat, Apoc1, Pla2g2c, Ttc39b, Spink2, Nrm, Tmem134, 9430038I01Rik, Stk17b, Acbd7, Arv1, Metrn, Pex11b, Tmem60,
Nudt16l1, Diaph3, Ing5, Itgae, 2310010J17Rik, Fanci, Ankmy2, Atr, Tmem203, Uchl1, Pnkp, Nipsnap1, Rundc3a, Impa2, Sqle, Slc16a11, Acp6, Cdk5rap3, Zfand2b, Iars2, Kras, Psmc3ip, Lat, Grhpr, Acaa1a,
Pbx4, Gpn2, Platr22, Dhrs7, Sdr39u1, Rbbp4, Nubp1, Hccs, Chchd5, Myh14, Msmo1, Arl6ip6, Rbm3, Hnrnpul1, Nadk2, Taf1b, Ankzf1, Ufl1, Shd, Ninj1, Dnajc22, Dnajc19, Smim8, Lsm4, Ireb2,
Clybl, Dkkl1, Exosc5, Fam149b, Snupn, Pgm2, Gtpbp10, Ube2j2, Mrpl17, Pla2g10, Oplah, Mrpl27, Fcsk, Dcaf17, B230311B06Rik, Cenpt, Sft2d3, Jmjd7, Pltp, Pxdc1, Rffl, Ppp1r12c, Acacb, Trappc1, Alkbh2,
Polr1c, Trim27, Rpl39l, Sat1, Rps6kl1, Capn5, Hbp1, Ndrg4, Gm8096, Akip1, Sh3tc1, Plac9, Yrdc, Poc5, Rprd2, Cers4, Rogdi, Elmo3, Mmrn2, Gabarapl1, Kbtbd11, Rnd2, Tmem219, Nlrp4f, Trappc6a,
Scaper, Emid1, Klf15, Tm7sf3, Tle6, Oard1, Polm, Klf10, Ttc39a, Rps15, Apobec1, Dmtn, Acot9, Atf6, Bnip1, Slc24a5, Ulk3, Tmco4, Dpysl4, Tstd3, Ndufaf3, Mapk4, Yif1b, Serinc2, Mtmr2,
Mael, Pla2g5, Pex10, Acsf3, Csad, Zfp688, Atrip, Cables2, Eif2s3x, Fem1b, Cripto, Plekhj1, Zfp69, Il4i1, Parl, Fam241b, Pigyl, Cd68, Stat5a, Calca, Fam76a, Pdgfrl, Map3k9, Arf6, Tcl1,
Cd79b, Haghl, Tcf7, Cldn4, Drg1, Myl12b, Spata24, Phpt1, Prmt7, Aatk, Ppme1, Slbp, Plaur, Fpgs, Arhgef16, Acot10, Dimt1, Mnd1, Mtg1, Blvra, Osbpl1a, Vdac1, Tent2, Kcnj4, Erlin1,
Usp53, Misp3, Rpl18, Stc2, Pspc1, Tex21, Cmtm8, Emc9, Plk5, Pmvk, Pde9a, Pim1, Ckmt1, Trpv4, Thap4, Gchfr, Pfkfb1, Dtd1, Tex19.1, Dmac2l, Gpx7, Mkrn2, Ewsr1, Anln, Echs1,
Trit1, Uxt, Vwf, Ppp2cb, Tmem254, Dnajc4, Apbb3, Sapcd2, Ube2t, Serpini1, Nsl1, Nemp2, Hebp1, Jph3, Dzip3, Mpv17l2, Arhgdig, Kctd6, Abraxas1, N4bp3, Mrpl54, Msrb1, Ino80c, Commd5, Fastk,
Fra10ac1, Sertad2, Ubr3, Immp2l, Cox16, Gm5617, Sumf2, Dipk1a, M1ap, Cirbp, Rtkn2, Schip1, Dennd10, Tekt2, Gpr160, Cbr3, Pex16, Arl5c, Ptp4a3, Hopx, Abhd11, Pxmp4, Bbip1, Nosip, Zfp993,
Stx4a, Fgfr4, Ccdc88b, Glrx2, Fxyd6, Cgref1, Clgn, Gna15, Pstk, Ndrg2, Hdhd5, Cenpp, Pdcd10, Sil1, C2cd5, Kif2c, 2410006F04Rik, Polg2, Mccc2, Cbr4, Pold3, Mtmr14, Etnk2, Trnau1ap, Sft2d2,
Ssu72, Cdc25c, Rrm2, Strip1, Glmn, Nup37, Tfdp2, Nfatc2ip, Phykpl, Mis18bp1, Washc3, Trim13, Slc27a1, Tdp2, Hscb, Mesd, Ypel1, Tgm1, Selenbp2, Gm2a, Slc35d2
